CPC013 HA1E 6H-BRD-K14328427-10.0
Homo sapiens, Enrichr library LINCS L1000 Chem Pert

Set type: genes differentially expressed after treatment with a drug or compound
Resource: https://clue.io/

Up-regulated or higher (68):
GRK6 COCH OPRM1 KLHL35 HSPG2 NCK1 KDM5B NOX1 ZZEF1 PPFIBP2 IL22RA1 SYNRG IER3IP1 PATJ QKI GAPDH TCF20 PTPN21 ANO10 ZNRF4 CTBP2 ERG28 ICAM2 UBR7 NPHS1
KAT8 AGER OR1D2 MTMR7 POU3F2 ZNF839 DPF2 ATP2B1 MACO1 PDE4DIP FERMT2 DTNA EPS15 HAVCR1 NQO2 ZZZ3 PPP2R5B LOC145678 LSM14A DUSP6 L1CAM IL16 HAB1 WASHC3 INTS9
MSX1 HINT1 CBLL1 CUL9 ITGB4 HUNK EHD2 TCF12 INSL3 LAMP2 HUS1 NPY DVL1 MGRN1 CCNB2 XK ITGBL1 ABI2

Down-regulated or lower (52):
PSPH, AIPL1, EXOC3, TOP2A, ETHE1, CACYBP, BABAM2, BAG1, PSMB10, DTNB, CAPZB, ARL3, TIMELESS, CEP135, EEF1D, DYNC2LI1, GGA1, ABHD2, AIMP2, CEP83, CALCB, ASGR2, NREP, CEACAM5, CCNH,
GATA3, SBSPON, AP4E1, ESRRA, CCL13, ASF1B, CENPM, CROCC, BTC, GYPA, GOLPH3L, HCG4, IKBKE, PHGDH, CCL5, CYP2A7, ADGRB3, CCL18, PVRIG, ABCA2, APOC4, ATF7IP, PSMC6, AP1M2, QTMAN,
BRCA2, F11R
